# BRD-K45495792

Organism: Homo sapiens
Source: Harmonizome dataset LINCS L1000 CMAP Chemical Perturbation Consensus Signatures
Set type: small molecule perturbation
Association: gene-small molecule associations by differential expression of gene following small molecule perturbation
Measurement: gene expression by L1000 assay

Increased expression (266):
TRAPPC9 BCL2L2 NEO1 IL7R TNPO2 RPL7A NFKBIL1 FOXJ2 RNF8 PDIA2 THADA LRP8 CENPO C6orf47 RPL23A ID4 SNPH ASH2L NOS2 ST7 RAB22A TUSC2 ZNF646 MANF AREG
FKBP6 ZNF592 CES1 CELP DKKL1 RANBP3 CELA2B USP19 ROM1 KCNC2 AARS1 PBRM1 MYH11 CLBA1 MYCL RXRA MMP12 NOX5 RPL41 CTRL IL1RN MT1M HACL2 WIPI2 DSC2
SLC9A6 MAPK14 FURIN BCL2L11 ZNF106 SYK CDK8 LRRC47 SIDT2 SETD2 ITCH PHLDB1 INS TFF3 TMPRSS11E HDC ALOX5 SLC9A5 PEX5 NUDT1 MTHFSD OSGIN1 DOLK GALNT3 RPS18
GOLGA8A ECEL1 MACROH2A2 IQCC PRKAR2A PDX1 MYL10 TSPAN1 ERLIN2 CXCL3 SLC7A8 JAK2 IGFALS PBX2P1 HOXD11 CDH22 TLE6 CXCL2 CEACAM3 KLK12 ENDOG GALNT11 MED9 THOC1 DIO3
RPL21 LPGAT1 C1R FOXO1 ZDHHC4 GMEB2 SYT5 VPS4A SOD3 RPS23 OLFM4 NFRKB UBOX5 SLA ZNF35 MBOAT2 RAPGEFL1 LIMS2 SETD1A SELENBP1 PPP1R1A CDK12 POLQ ADCK2 ITGA2B
QRICH1 PCSK1N ELAVL3 NXF3 MYO19 AGO4 MED27 BRD3 NUDCD3 SIL1 SPX ACTR8 EPN1 ESPL1 TMEM9B PSTPIP2 GPR183 WNT2 RTF2 VWA5A TIMM22 ACTL7A FXR2 ZBTB39 ATG2A
PUS3 IQCE EML3 RAB11FIP1 KRT13 GPX2 CNPY4 TCEAL4 CENPI SMARCD1 CTF1 RASAL2 PARN TPSAB1 SLC7A10 EGLN1 DENND4B MSL3 ARK2N CCDC69 B9D2 FBXO46 KDM2A CXCR3 KYAT1
ZBTB14 RGS6 BCORL1 CDC25A RAD52 STK11 HERC1 NEK4 RNF123 PIP4K2C GCNT1 SLC11A2 AGO1 SLC6A16 BEX3 TFDP2 C1orf35 FPR1 PALB2 ZMIZ2 STK38 GPR107 SPAM1 KDM7A CXCL1
MDC1 RTF1 LST1 KCNIP2 TRPM4 HAND2 EPHX1 TATDN2 HOXD10 AFG2B FBXL4 MPPED1 CYTH3 CD1C CCDC51 CTIF MLXIPL FAM53B PICK1 CDC37L1 TBL1X DVL2 ACTL7B CAMK2B TCF15
GNAL ZNF552 MTMR3 RABGGTA CACNA1H VRTN ARIH1 PCCA PLCB2 MRTFB RESF1 ECE2 SPHK2 FAM171A1 RPH3AL TCN1 BAZ1B AKAP3 E2F3 CD38 YOD1 MXD1 SLC37A4 NAA60 CTRB2
GCA ZNF8 RABGAP1 CHD3 ZNF148 STIMATE CCP110 ZCCHC24 CCT6B SMARCE1 MED18 MTMR1 XRCC1 PTGDS GP1BB BRAF

Decreased expression (314):
GRPR, LGALS13, MRPL12, NME1, PLA2G4C, HADHB, TMEM50A, HSPA9, MMP27, SNRPF, GDF11, FAR2, MAGED2, ATF6B, STC2, TXNL4B, TRPM2, ITPR2, FAM76A, AMELX, LINC00588, SCIN, PRKG1, CSN3, RTN4,
DIS3, NEK1, SIRT4, MAB21L1, NDUFA2, ATG10, CA1, FANCL, ZNF682, LGALS1, IFNA4, CACNB2, VDAC2, SDCBP, EGLN3, ZFHX4, WDR45B, DOCK10, NOAZFP, TAF9, PYCR1, MUC7, NPY6RP, UBA2, TCP10L,
EFCC1, TPI1, PCBD1, ATP5MC2, ZNF345, HNRNPK, F2R, GDF10, GNG12, ZNF573, ENO1, PRSS12, DYM, CTNNB1, IFNA14, VIP, ASPSCR1, SREK1, OPRPN, AK5, HNRNPAB, GPR15, FRMPD4, KRT35, KRTAP4-7,
NBEA, MRPS30, SPRY4, MC2R, TMEM204, TOX, ZFP2, ANGPT2, PPIP5K2, GHR, LIMCH1, P2RX7, CAPZB, MTUS2, RAN, SH3BGRL3, SGCE, NPY2R, DDX3X, ARL15, PIEZO2, PLOD3, ADAMTS3, MRPS16, RUNX1T1,
CNIH4, PEG10, TAS2R13, CDKN2A, SP100, SOX10, UTP18, IFNA21, SCN8A, NPM1, PAGE1, MCCC2, DCHS1, ZFP30, PPT1, FAM163A, HIGD2A, CEP83, H2BC14, CSPG4, CTSL, TNFRSF8, CASD1, F2RL3, VIM,
CCT5, HNRNPR, ASPHD1, ATXN3L, PRPSAP1, CUBN, CDH13, PCLO, ZNF440, TBCB, DNAJB2, GSTA3, BTBD18, FXYD5, TNNI3K, MSTN, MRPL19, P4HB, CTDSPL, CAMK4, NAP1L1, DSC1, ORAI2, CDK2, PLXDC1,
HCN4, RMND1, TIMM23, GNG13, GRM6, HSD3B1, STK10, RASA1, F2RL2, MTMR8, PCDH11X, CDKN1A, RIC3, MPV17, OR2B2, LOXL2, TECTA, ZP2, SLC22A2, TRPC3, VPS53, ARMC9, CROCCP3, RALGPS2, PGRMC1,
RGR, CFAP68, RAPGEF4, H3-3B, RAB30, PIP, FHOD1, MAGIX, FAM110B, CTAGE11P, SLC35F2, TAF1D, PPEF1, UNC93A, ANXA2P2, ZEB1, SFSWAP, DDX1, DAD1, PAFAH2, NREP, CAV1, TAF7L, TRIM9, BPNT1,
LIMS3, FMO5, LATS1, ELOVL4, TRIB3, TANC2, FAM86C1P, PDCD6, CST5, PRR16, FRYL, PAIP1, KCNJ10, ZNF385D, GRM7, SLC35F6, CDK7, SH3TC2, PROCR, ZNF221, TFAP2B, MID2, TRA2B, CDKL3, ABI3BP,
CYP11B1, FAM114A1, SEC14L1P1, TP53AIP1, PGK1, HNRNPH1, GABRA4, FGF12, GLRA1, ITGAV, EMID1, CTSC, KCNK3, UFC1, KRTAP2-4, SRSF6, NPBWR2, TMEM147, MRPL3, LCE2B, CLIC4, CCDC82, EFNA2, RAD50, ABCD2,
PDHA1, FOXI1, IRAK3, DNAJC28, RBCK1, TBCA, PAX4, PRDX1, ZNF343, SEPTIN2, KIRREL1, SCN7A, ISG20L2, PCSK6, DNAJC9, CYP2U1, TSPAN9, LGI1, CACNB4, OSBPL1A, LOC100130331, IARS2, NOX3, FCN2, ESRRG,
AZGP1P1, DAP, PLA2G2F, SAV1, OPRM1, GNPAT, EZR, GRIA3, NACA, ERBB3, IFNA5, YWHAQ, HSPE1, AGFG2, SNRPN, MC5R, NEU3, SSR2, HECW1, VBP1, NPTX1, SLC4A10, HSD17B7, FBXO4, NAA35,
GPR22, OAS3, RB1CC1, ZNF195, EXPH5, MINAR1, FAM234B, FAM114A2, SNX7, BUB3, APAF1, ACVRL1, CHD2, ENOPH1
